# MMACHC

Organism: Homo sapiens
Source: Harmonizome dataset CM4AI KOLF21J CRISPRi Gene Perturbation Atlas
Set type: gene perturbation
Association: gene-gene perturbation associations by differential expression of gene A following perturbation of gene B
Measurement: gene expression by RNA-seq

methylmalonic aciduria (cobalamin deficiency) cblC type, with homocystinuria. The exact function of the protein encoded by this gene is not known, however, its C-terminal region shows similarity to TonB, a bacterial protein involved in energy transduction for cobalamin (vitamin B12) uptake. Hence, it is postulated that this protein may have a role in the binding and intracellular trafficking of cobalamin. Mutations in this gene are associated with methylmalonic aciduria and homocystinuria type cblC. [provided by RefSeq, Oct 2009] (NCBI Entrez Gene Database, 25974)

Increased expression (256):
CFHR4, CCNB3, DUSP10, GJB5, LRRC56, HBA1, KCNJ5, LYVE1, COL8A1, BATF, ASB17, OLFM4, TOMM20L, HES3, ADRB2, COX4I2, EGFLAM, NAPSA, CEMP1, SLC6A7, SCN2A, IGFL3, HEATR9, CYP2A13, CABP4,
TMEM176B, C19orf38, RFPL3, TRPV6, PRR29, LVRN, ABCA4, KIAA1755, SLC10A5, PMCH, GRM6, PITX3, PRG2, MNX1, SPINT4, ITIH2, KLLN, CPLX4, GUCY2F, RGPD3, TTPA, FAM229A, DLX4, C8orf74, KYNU,
HIPK4, NPIPA3, FAM216B, LGALS2, PASD1, CIMAP2, DNAAF1, C9orf43, SLC2A7, IFIT1B, IGSF22, ASB9, ASB5, ASB4, TMEM190, F5, HNF1A, RHCG, CXCL13, CYP21A2, KIF1C-AS1, TAFA3, JAML, CFAP65, PNMA8B,
SQOR, PHF24, GOLGA6L7, ERVW-1, PTH1R, CLDN16, LTB, ASIC4, LRRC73, CD48, HPR, CCR6, CYP2F1, AMBP, LTBP2, TLE6, LOC390937, LOC122394732, TAS2R31, RAET1E, C3orf80, GOLGA6L4, CBLN2, HAL, PGLYRP1,
TACR2, SPDYC, RASAL3, ZAN, MYH15, TLR9, ZNF575, TACSTD2, GOLGA7B, USH1G, PLA2G4D, AQP7, HSPA1L, KLF1, ADAM8, TMED6, SNX31, EMP1, SERPINA5, VWA3B, AQP9, C2CD4D, FATE1, CLEC7A, NPPA,
CCDC154, CTF1, CCL27, DNAJB13, CST5, HSD17B13, SYNE3, PLA1A, COL6A5, MSMP, GPRC6A, PPP1R27, ACSS1, STRC, VMO1, GOLGA8N, RIIAD1, CFI, LOXHD1, DND1, TMEM31, PCDHA13, RASD1, ASTL, CFAP47,
CHRNA1, EPHA10, ITGB3, HTR1B, DLX1, KLK6, TECRL, PPP1R3G, POU3F3, OR11G2, AMDHD1, TMEM45B, SPNS3, FZD1, LST1, CLCNKA, IL17B, ROM1, PTGDR, CHRFAM7A, FGF16, FIGLA, CD177, CYP3A43, TRIM29,
ZNF396, DUT, MROH8, STKLD1, DRC10, IL4I1, GPR171, TADA3, ELAVL3, CMTM1, LMTK3, ASS1, TRIM71, TIMM29, DGCR2, PPWD1, PRIM2, PSMB1, FHL1, BFSP1, NEDD1, ZCRB1, PCNX3, SELENBP1, AANAT,
KIF12, GABRB1, ADAM23, NLGN2, CERS3, STARD5, TWF2, ABITRAM, SDS, ALX3, CCDC91, RBM14, NUDT17, PTAR1, SMAD2, EXOC3L2, CCDC74B, FNDC1, ETNPPL, VCX, MORF4L1, DLG2, PBX3, TEAD3, UCK1,
RPE, PLSCR2, TET1, MAP3K12, EGFL7, HACE1, CHST4, UBR1, CHAC2, MRPS14, MOB4, REPIN1, COLGALT2, SLC38A4, PROK2, TMEM33, TPD52, NSRP1, ABCB6, SLC44A1, DCAF8, HACD3, PHLDA3, KIF21B, FEM1C,
ERGIC1, MYCBP2, RRP36, CRIPTO, NOC4L, MPP7

Decreased expression (131):
PVR RPL14 SHISA4 C1QTNF12 PARS2 ATP6V1G2 ACSL1 PIK3R5 PCP4 ATP8B4 BACC1 FRZB NGFR IFIH1 NBPF8 CCDC159 UBE2QL1 DGAT2 OR2A12 VAMP5 VSTM2L PCDHB9 LRRC66 PRDM16 HRH4
PROZ FAM110D RNF39 CCDC17 IGFL4 ACADS PCP4L1 TPTE2 F10 PPP1R14C UPK2 IGIP MLIP SERINC4 GGTA1 GOLGA6C TMEM61 PCSK1 ANO3 DEFB131B ERLN MUCL3 PLCL1 STAG3 MAGEL2
DESI1 VILL CNIH2 KCNK1 DEDD2 LHX4 ZNF83 SPOPL GTF2B ERVK3-1 ARHGEF2 XIRP2 PRICKLE3 SFN PTGR3 FAM50A MT2A RBFOX2 AHDC1 CAPN3 MITF RNPS1 ZRANB1 DOCK8 PRNP
RYR3 ZC3H11A LPGAT1 SCGB2B2 FBXW9 RAB19 CBS SH3GL3 SLC60A1 SPECC1L ZNF778 LRRN1 TMPRSS2 DHX57 DOC2B ZSCAN22 NQO2 RUVBL1 APPL1 PTGR2 DISP3 ECH1 EPB41L3 ZNF502 ZNF623
UBE2Q1 LRRC20 CXXC1 NANOG EHBP1 KCNK5 DENND4C NGEF POU3F4 LRRC19 CDH18 LCAT PIGM TYRO3 SLU7 TNFAIP8 PRSS12 DNM2 SNRNP25 ALOX12 ACTR8 CISD3 ZNF506 TAB1 TMEM144
RUMY2 PGGHG ZNF625 ZNF619 PLAAT3 CABLES1
